Gene list: SR-48692
Species: Homo sapiens
Database: Harmonizome dataset LINCS L1000 CMAP Chemical Perturbation Consensus Signatures
Set type: small molecule perturbation
Association: gene-small molecule associations by differential expression of gene following small molecule perturbation
Measurement: gene expression by L1000 assay

Increased expression (3):
SUV39H1, UBQLN2, TRAPPC6A

Decreased expression (1):
DFFB
